# A549 DAPHNETIN 1ΜM 24H

Organism: Homo sapiens
Source: Enrichr library Sciplex Drug Perturbation Signatures 2025
Set type: genes differentially expressed after treatment with a drug or compound
Resource: https://jaspar.elixir.no/

Up-regulated or higher (500):
E2F3, WDR33, LIMCH1, PHACTR4, PIR, PHLPP1, WDR72, KLF7, MYLK, RPS9, GNPDA1, NPM1, INTS3, PHKB, HNRNPA3, CACNA2D1, TMSB4X, S100A4, CST3, AP1S3, H2AZ2, TBC1D5, HSPA4, TKT, LYPLA1,
RANBP2, SOX9, BICD2, KPNB1, NUP93, WDR59, RPLP1, SLC1A5, CCM2, GPRIN3, ALDH3A1, UBAC2, LUZP1, PIAS1, ZFAND5, POLA1, CORO1B, COL18A1, TAX1BP1, TMEM65, EPB41L2, NUP160, GSK3B, ZNF618, SSRP1,
TCTN3, RPL28, PTRH2, ITGA6, RPS11, MTG2, CCNL1, NUFIP2, RPL15, CDK5RAP2, FAM120A, SLC7A11, SLC25A43, RPS12, DENND5B, FLOT2, NAP1L1, CLIP1, PYGB, ITGAV, CHRNA5, DIPK1A, AGO2, GINS1, UBE2D3,
MARCKS, TGOLN2, TESC, PSMD1, OSMR, XRCC2, DHX9, RBBP4, STAMBPL1, SOX4, SNX3, PPP1R12A, CCDC80, EPHX1, RDX, SLC7A7, ZSWIM6, BRCA1, SMC5, MRPS18B, HADHA, PDSS1, UGGT2, NFE2L1, RAB10,
PPP4R3B, B2M, PLCE1, MRPL41, OXSR1, CDC27, TMED9, AHNAK2, CPLX2, PRELID1, HSP90AA1, RPS3, PSMC5, CLPB, WDR43, PPP4R3A, CCND1, TUBA1B, PPP5C, HSPH1, ABTB3, PHGDH, SIL1, MAZ, NIPBL,
ETF1, RPL32, TAF1, CHD4, POLD3, GLRX3, ELOB, HUWE1, RNF19A, LMAN2, ASPH, PDIA6, BAZ1B, MAPK1, ZFP36L1, ARID4B, HSPA5, MDH2, HSP90B1, TFAP2A, PAWR, PHIP, PARD3, IPO11, BRAF,
RPL37, PIK3C2A, PSMF1, EXOC6B, CYP2S1, AUTS2, EP400, MRPL13, SETD2, LLGL2, EIF4G1, RPS2, UBE2R2, POM121, PLEC, DDB1, DDX27, ADAM17, LIMS1, IQGAP1, USP6NL, ITSN1, IL13RA1, HSPD1, S100A10,
FXYD5, GSE1, LNX1, SORBS3, CALR, UBR5, RPL13A, YIF1B, GALNT2, BICD1, PSMA7, SNRPB, TEAD1, FANCA, LRP10, MRTFB, TLN1, KRT7, ZBTB44, HMOX2, SBNO1, DTL, ZBTB11, IGF1R, SPATS2L,
PTP4A2, PRR12, TPI1, HEXA, IWS1, ENAH, HCFC1, GPC6, PNPT1, PPP1CA, TENM3, TM4SF20, PLA2G4A, MTHFD1, EMP2, FLNA, TSC22D1, FAU, KRT8, DFFA, MYL6, CLDN2, LDLRAD3, RNF130, ANXA1,
NRCAM, PRKDC, KIRREL3, LDHA, HECTD1, SPPL2A, CEP350, PARD3B, KIF18A, FTL, MGST3, NKAIN3, GOSR1, SLC30A7, EVL, SYNGAP1, NUSAP1, ERP29, TRPM7, NEDD4L, SLTM, TRIT1, FAM177A1, SDC1, RPS17,
PCLAF, PLPP1, RBM47, VPS13C, SLC16A1, HOOK3, ACLY, HPCAL1, LDHB, ZSWIM7, PRPF3, HNF1A, DYNC1LI2, MBD5, CLIC1, PFN1, ATP13A1, MPHOSPH8, GALNT14, YWHAB, LAPTM4A, EPB41, STT3B, ASPM, ARHGAP21,
PMS1, TAF15, SFTPA2, RTN3, SFT2D2, ATP1B1, KMT2C, SEC62, NFYC, SSR1, DCP2, FTH1, PPIB, PDS5A, JUP, GPAT3, AFG2A, SPRED2, RBBP6, AHCY, GTF2I, DCAF1, KDM5A, SLC3A2, ZNRF3,
NUP37, SCD, TCERG1, HSP90AB1, HNRNPH1, GANAB, MCM4, ACACA, BSG, SLC31A1, RPL18, TAF2, DENND4A, DGKD, GDA, PPP6R3, DDX10, CALU, KIDINS220, RASAL2, LRCH3, NR2C2, SAFB, ATP2A2, HAUS6,
GPS2, NCAPD2, COBL, G6PC3, PRNP, CNIH1, CASP8AP2, TRAPPC12, DYNC2I1, EZR, SLC25A16, ATG10, FANCI, PDIA3, ALDH1A1, NACA, CADM1, RPS16, GRSF1, TNKS2, BICDL1, PTBP3, FARP2, CMSS1, DOCK5,
USP37, COL5A2, NOC2L, SPTBN1, CNOT6, PTMA, B4GALT1, RAP1GDS1, PCBP2, RPLP2, ADH5, RNF111, CLU, CCDC66, DST, RPS28, RPS19, MAML2, MICU1, PHLDB2, SOCS5, RPL7A, RABEP1, RPL23, REEP5,
RPL26, PTGES2, ATAD2, ANXA2, SACS, WIPF2, CCDC18, SLC12A2, SMARCA2, ST8SIA4, TPM3, ROCK2, ACSL3, CENPF, MAP4, DSPP, KIAA0319, NPEPPS, NAA16, PABPC1, CEP128, PM20D1, TUBB, HSPG2, CCDC14,
PLOD2, SRGAP2, RPL37A, UBE4B, PDXK, RALY, DIS3L, GALNT1, MYO1E, CSNK2A2, COX8A, PCGF6, UBE2K, CHD9, RFC2, GAPDH, TMBIM6, SEC63, NUDC, RAI14, VPS72, TMSB10, ATG14, CENPP, CTSD,
MICAL3, NUCKS1, SON, ATP2C1, AKR1C3, MMS22L, KDELR1, YES1, SBF2, CCNI, NTRK3, EIF2AK4, TONSL, SNX9, PRRC2C, PRDX3, DNAJC9, AGR2, ENO1, BCL7A, COA1, C1QBP, SNX2, SUCLG2, TGFBI,
NUP210, KNTC1, NUCB1, HIBADH, SLC35F3, WWC1, UBE2O, PKM, AKAP10, NASP, LRIF1, NOP58, LDLR, DCBLD2, LOC112694756, VCP, PIK3C3, SNF8, BRWD1, CD151, SMC4, AHCTF1, NCKAP1, CRK, ASXL2,
ABLIM1, ARHGEF12, FRK, MGST1, AKAP1, RPL30, BAZ1A, URM1, DIAPH1, TJP1, MYRF, ZNF189, FADS2, RPS21, CLOCK, PRRC2B, NBAS, GPX2, STXBP5, MAP1B, RPL38, LARGE1, DSCAM, KRT81, POU2F1

Down-regulated or lower (498):
AAGAB, AAK1, AATF, ABCC1, ABCC2, ABCC3, ABCC4, ACTN1, ADAM10, ADCY8, ADGRG6, AGO3, AHCYL1, AHI1, AKAP9, AKR1B10, AKT3, ANAPC5, ANKIB1, ANKRD17, ANKRD28, APP, APPBP2, ARF4, ARFGEF1,
ARHGAP10, ARHGAP11B, ARHGAP18, ARHGAP24, ARHGAP26, ARHGAP5, ARID2, ARIH2, ARPC3, ASAP1, ASXL1, ATAD2B, ATE1, ATF7IP2, ATG13, ATG7, ATP6V1D, ATXN3, AURKAIP1, B4GALT4, B4GALT5, BABAM2, BASP1, BAZ2B, BCAS1,
BCAS3, BEND7, BICRAL, BLTP2, BMPR1B, BOD1L1, BPTF, BRD10, BTBD9, CACNA1D, CADM2, CAMK2D, CAMTA1, CARNMT1, CBFA2T2, CBX5, CCDC88A, CD46, CDC42BPB, CDK12, CDK13, CDK6, CDKL5, CEMIP2, CEP170,
CEP78, CEP95, CFLAR, CGGBP1, CKS2, CLASP2, CLIP2, CNTNAP3B, COG7, COL4A3, COMT, COPA, CP, CPLANE1, CRADD, CRIM1, CUX1, CYB5B, CYRIB, DAPK1, DARS1, DBF4, DCAF10, DCAF7, DDX17,
DDX46, DDX54, DENND1A, DENND4C, DENR, DHRS3, DHX34, DHX57, DLG5, DLGAP4, DMXL2, DNAJA1, DNAJC10, DNMT3A, DOCK1, DRC8, DSTN, DUSP16, DYRK1A, ECI1, EDARADD, EDN1, EFNA5, EFTUD2, EHBP1,
EIF4G3, ELF3, ELL2, EML4, ERC1, ERC2, ERCC6L2, ETNK1, EVI5, EXT1, FAM133B, FAM168A, FAM193A, FARS2, FBXL18, FBXL20, FBXL4, FBXO11, FBXW4, FGB, FHIT, FNDC3A, FNDC3B, FOXK2, FRMD3,
FTO, FUBP3, GAB2, GABARAPL1, GABRB3, GAREM1, GATAD2A, GATAD2B, GBE1, GFPT1, GGNBP2, GIT2, GLE1, GNB1, GOLGA4, GOLM2, GOLPH3, GPATCH8, GPCPD1, GPRC5A, GRB2, GRIN2D, GSR, GTF2E2, GTF2IRD1,
HBS1L, HDLBP, HECTD4, HERC1, HIP1, HIPK2, HMGB1, HNRNPC, HNRNPU, HSF1, HSPA9, ICE2, IGSF1, INF2, INPP4B, INTS4, IQCJ-SCHIP1, IRAK1BP1, IRS2, ITCH, ITGA3, ITGB1BP1, JMJD1C, KANK1, KANSL1,
KARS1, KAT6B, KCNT2, KDM5B, KDM6A, KHDC4, KHSRP, KIAA1549, KIAA1958, KIF18B, KIF1B, KLF13, KLHL24, KLHL5, KMT2E, KYNU, LARP1, LASP1, LDLRAD4, LGALS12, LGR4, LGSN, LPGAT1, LPP, LRBA,
LRIG1, LRP6, LRRFIP2, LSM14A, LTBR, MACROD2, MAGI3, MAML3, MAP2K4, MAP2K5, MCU, MDN1, METAP2, METTL16, MGA, MGLL, MIA3, MKLN1, MORF4L1, MPG, MRTFA, MSI2, MSRB3, MTA3, MTDH,
MTUS1, MUC5B, MYCBP2, MYO1D, MYOF, MZF1, N4BP2L2, NBEA, NBEAL1, NBR1, NCOA1, NCOA3, NCOR1, NDUFV3, NEDD1, NEK7, NEMF, NFAT5, NFX1, NINL, NKTR, NOSTRIN, NRG1, NRIP1, NRP1,
NSMAF, NSMCE2, NTN4, OGA, OGDH, OSGIN2, P4HA1, PACS1, PANK2, PAQR5, PBX1, PCED1B, PDE10A, PDE3A, PDE4D, PDE7B, PDE8A, PDE8B, PEAK1, PERP, PHACTR2, PHC3, PHF21A, PICALM, PIGU,
PIKFYVE, PKN1, PKP4, PLAA, PLCB1, PLD3, PLEKHA6, PLEKHA7, PLS1, POLR3C, PPCDC, PPM1D, PPM1H, PPP2R2C, PPP2R5E, PRKAA1, PRKCA, PRPF40B, PRPF6, PSD3, PTAR1, PTBP2, PTGR1, PTMS, PTPN12,
PTPRA, PTPRK, PTPRS, PUM2, QKI, QRICH1, R3HDM1, RAB1A, RABGAP1L, RALGAPA1, RANBP17, RAP1A, RAP1B, RAPGEF2, RAPH1, RASA2, RASSF9, RBBP8, RBM26, RBM39, RBM6, RBPMS, RC3H1, RCOR1, REPS1,
RERE, RFX3, RHOF, RHPN2, RICTOR, RIMKLB, RNF145, RNF216, RNF220, RPL23A, RPL29, RPL3, RPL4, RPL7L1, RPLP0, RPS14, RPS6KB1, RRAS2, S100A6, SCN8A, SCRN1, SEC11A, SELENOS, SEMA3C, SEPTIN9,
SERPINB1, SESTD1, SETD5, SF3B1, SGMS1, SGO2, SH3PXD2A, SH3PXD2B, SHANK2, SHLD2, SHTN1, SIPA1L3, SKIL, SLC22A3, SLC23A1, SLC25A3, SLC25A5, SLC39A9, SLC45A4, SLC6A16, SLC7A5, SMAD2, SMARCC1, SMIM44, SMOC1,
SNRNP70, SNX1, SNX29, SPAG9, SPECC1, SPIDR, SPOP, SQSTM1, SREBF1, SREBF2, SREK1, SRGAP1, STAT3, STYXL1, SVIL, SYNE1, SYNJ2BP, TACC2, TADA2A, TANK, TAOK3, TASOR2, TASP1, TBC1D8, TCF12,
TCF7L2, TECPR2, TFCP2, TFPI, TGFBR2, TGIF1, THRB, THSD7A, TLN2, TMEM41B, TMEM87A, TMTC2, TNFRSF10B, TNFSF15, TNPO2, TNRC18, TOM1L1, TOPBP1, TP53, TP53BP1, TP63, TPBG, TRAM2, TRAPPC9, TRIM9,
TRIO, TRPC1, TRUB2, TTC19, TTC28, TTC6, TTF2, UBA2, UBE2E2, UBE2G1, UBL4A, UBN2, UBP1, UIMC1, UNC13B, UNC5D, UNK, USP34, USP36, USP53, USP9X, VIM, VOPP1, VPS53, VPS54,
WAC, WASF2, WASL, WRN, WWOX, XXYLT1, YME1L1, YWHAE, YWHAQ, ZBTB20, ZBTB7A, ZCCHC7, ZFHX3, ZMYM4, ZNF148, ZNF207, ZNF212, ZNF280D, ZNF33B, ZNF638, ZNFX1, ZRANB3, ZSCAN5A
